# bergenin

Organism: Homo sapiens
Source: DSigDB
Evidence: expression signature from Connectivity Map microarrays

Down in HL60 cells (5):
PDX1 PTGER3 SIX3 SSX1 TFAP2A

Down in PC3 cells (1):
- APP (amyloid beta precursor protein)

Up in PC3 cells (3):
- PIP5K1A (phosphatidylinositol-4-phosphate 5-kinase type 1 alpha)
- RCC1 (regulator of chromosome condensation 1)
- RAD23B (RAD23 nucleotide excision repair protein B)
